Experiment: IRF9 OE HUMAN GSE50002 CREEDSID GENE 1655 DOWN
Species: Homo sapiens
Database: ChEA3 benchmark signatures
Content: genes that go down after a single transcription factor is knocked out, knocked down or overexpressed (GEO study)

Genes (228):
ABHD14A, ACAA2, ACOT2, ACP6, ACSL3, ADAMTS9, ADH7, AGTR1, ALDOC, ANXA1, AP1S3, ARHGAP18, ARHGAP29, ARL10, B4GALT3, B9D1, BBS4, BCAT2, BIVM, BLM, BNIP3, BOD1, BUB1, BUB1B, CAPN5,
CAVIN3, CCDC18, CCL17, CCNB1, CCNG2, CDC14B, CDC25B, CDC42EP5, CDCA3, CDCA5, CDK19, CDKL5, CDKN1A, CDT1, CENPE, CENPP, CENPT, CHEK2, CHMP4B, CHRDL2, CIART, CLDN10, CLDN9, CLYBL, CMBL,
COMMD6, CPS1, CYP2S1, CYP39A1, CYP51A1, DARS2, DCPS, DDIT4, DGKA, DHFR, DHRS7, DNAJC22, DPF1, DPYSL5, DTL, EDA2R, EFNA3, EGLN1, EGR2, ELMO1, ELOVL4, ELOVL6, ERBB3, ERH, ERO1A,
ESCO2, ETV5, FAH, FAM117B, FAM13A, FAM162A, FBL, FDPS, FFAR4, GBE1, GINS2, GLIPR2, GLS2, GPT2, GRHPR, GSTA4, GSTM5, GTF2E2, H1-0, H2AC4, HIF3A, HMGCR, HMGCS1, HOMER1, IDH1,
IDI1, IDS, IFT80, IGHM, IL33R, INPP5J, INSIG1, IPO11, JARID2, JUP, KBTBD4, KCNE3, KCTD17, KDM7A, KNL1, KRT4, KYAT3, LARS1, LBH, LDLR, LGALS3, LPIN1, LSM3, LSS, MAPRE2,
MCCC2, ME2, MED27, MELK, MIR15A, MMP19, MPST, MR1, MRPS27, MSMO1, MTHFD1L, NADK2, NAPEPLD, NCAPG, NCAPH, NDRG2, NEDD9, NEK1, NNMT, NQO2, NR1H5P, NT5DC2, NUCB2, P4HA2, PBK,
PCK2, PDCD4, PDK1, PDK2, PDK3, PFKL, PFKM, PFKP, PGM2, PIMREG, PJVK, PKP2, PLOD2, POLR2D, PRIM1, PRKAR2B, PRKRA, PROKR1, PSAT1, PTGR1, PTGS1, PYCR1, PYM1, RAB27A, RAB39B,
RBM47, RDH11, REEP4, REEP6, RGS2, RNF125, RNF5, ROPN1L, RORA, RORC, RPS19, SCP2, SCRN3, SELENBP1, SGCB, SGTB, SKA3, SKP2, SLC10A4, SLC2A1, SLC2A5, SLC37A4, SMTNL2, SNORA2C, SNORD35A,
SNORD58B, SORBS3, SPIDR, STOML2, SYNM, TBC1D7, TBC1D8B, TBL2, TDG, TMED9, TMEM100, TMEM170B, TMEM45B, TMEM97, TPH1, TPMT, TSPAN1, TUBB2B, TUBB4A, VAT1, VEGFA, WDR54, WDR76, YPEL2, ZBTB8B,
ZCCHC24, ZCWPW1, ZFYVE9
